Organism: Homo sapiens
Source: Harmonizome dataset Carcinogenome Chemical Perturbation Carcinogenicity Signatures
Set type: small molecule perturbation
Association: gene-small molecule perturbation associations by differential expression of gene following small molecule perturbation
Measurement: gene expression by L1000 assay

Increased expression (7):
MAMLD1, LSM6, MOK, EVL, NOL3, USP6NL, BMP4

Decreased expression (2):
- KRT7 (keratin 7)
- S100A8 (S100 calcium binding protein A8)

Gene list: CRCGN015_MCF10A_48H:O04
UnTrt perturbation at 48 h in MCF10A (Carcinogenome)
